# CPC006 HT29 24H-BRD-K04853698-10.0

Organism: Homo sapiens
Source: Enrichr library LINCS L1000 Chem Pert
Set type: genes differentially expressed after treatment with a drug or compound
Resource: https://clue.io/

Up-regulated or higher (181):
AASS ACTG1 ADCY2 AGO2 AK2 AKAP13 AKR1B1 ALDH1L1 ANKRA2 ANKRD10 ANKRD6 AOX1 AP2S1 APOE APOO APOOL AQP1 ARHGAP28 ARHGAP33 ARHGAP35 ARHGEF2 ARHGEF3 ARID5B ARL8B ARMC1
ARSD ASIC2 ATG9A ATP11A ATP2B2 ATP5F1D BAHCC1 BAP1 BET1 BGN BMP7 BRD3OS BSPRY BTBD8 C11orf71 C6orf47 CA12 CACNA1B CALU CAPG CAPZA2 CARMIL1 CCDC59 CCHCR1 CCL25
CCND2 CCR9 CD4 CD44 CDKN2D CDV3 CEP76 CFH CLEC16A CNPPD1 CREB3L1 DCAF11 DDT DDX28 DDX31 DICER1 DNAI2 DNASE1L2 DPM2 DTNA DUSP3 DUSP5 EDEM3 EGFR EN1
ENDOU ERAP1 FAIM FAM120A FAM131B FBXO21 FOXC2 G6PC2 GABRB3 GMFB GP2 GPR107 GPR22 GTF2H2B HAVCR1 HCRT HDC HEMK1 HLF HNF4A HNF4G HNRNPAB HSP90B1 HSPG2 HUS1
ITCH ITGB5 ITGB6 ITIH4 JPT2 KBTBD2 KCNA2 KCND3 KCNK1 KCNK5 KERA KLF9 KLHL21 KRT19P2 KRT5 LAMA2 LAMB4 LAP3 LDB1 LRRC14 LSM14A MARS1 NABP1 NOP14-AS1 NPPB
NPTN NR4A2 NR4A3 NTRK2 NUDT7 OGT OR10H2 OR10J1 PGAM1 PGGT1B PHKB PKP3 PNMA2 PPFIBP2 PPIL2 PPP2R5D PRCP PRKAG2 PRKCI PTK2B PTMA PTPN22 QKI RAC2 RAD50
REEP5 RER1 RGS10 RNF19B SDHAF1 SEC23A SH3BP5 SIGLEC8 SIRT3 SMC1A SOWAHC SPACA9 STK38 SUB1 SYK TAF1A TAF4 TAFAZZIN TBC1D1 TCF12 TCP10L3 TG THAP1 TLL2 UBE2C
UBQLN2 UTP14A VAV3 WWC2 ZC3H7B ZNF132

Down-regulated or lower (232):
ABHD5, ACRV1, ACTL7A, ADAMTS2, ADD3, ADGRB1, ADK, ADSS2, AKR1C1, ALDH6A1, ALDH7A1, AMACR, AP3B1, AP3S2, APEH, APOC4, AQP5, AREG, ARFGEF1, ARHGAP26, ARPP19, ASAP3, ASGR2, ASMT, ATP7A,
ATXN7L1, AURKA, B4GALT1, BAHD1, BBIP1, BCAT1, BCLAF1, BEGAIN, BEND5, BICC1, BLNK, BLOC1S1, BUB1, C11orf58, C1orf159, C2, C6orf120, CACNA1C, CACNB1, CALHM2, CALM3, CAPN3, CASKIN2, CASP10, CASP2,
CCDC33, CCL22, CCNA2, CCNH, CCT7, CCZ1, CD4, CD47, CD6, CD7, CDC14B, CDH2, CDK10, CDK16, CDKN1C, CEP57, CES2, CGGBP1, CGREF1, CHKB, CHL1, CHN2, CIAPIN1, CIB2, CIZ1,
CLDN18, CLEC5A, CLIC1, CLIC4, CLPP, CLTA, CLTB, CLUL1, CLXN, CMAHP, CNTN2, COL11A1, COL1A1, COL4A3, COMT, COPB2, CPSF1, CRB1, CRKL, CRY2, CRYL1, CRYZ, CSTF1, CTAG2, CTNNA1,
CTSE, CTTN, CYB561D2, CYB5R4, CYP1A1, CYP1A2, CYP2A7, DCK, DCUN1D4, DDR1, DENR, DHRS12, DHRS2, DHRS7B, DNAH3, DPF2, DPP4, DTNA, DTX3, DUSP4, EBP, ECEL1, EFCAB14, EFNA4, EGFR,
ELF4, ELK1, ELP5, EPB41L1, EPOR, ERG28, ERLIN2, EVA1B, EXT2, FAM114A2, FAM53B, FBLN2, FBXW4P1, FEV, FIS1, FRMD8, GAB2, GABRP, GAD2, GADD45B, GAPDH, GATA3, GDPD5, GFI1B, GFPT1,
GH1, GMNN, GNAI2, GNAS, GNG11, GRB14, GREM1, GRID2, GYPA, H2BC8, HBS1L, HESX1, HILPDA, HTRA1, IDH3A, IFNA2, IFT122, IHH, ITGB3, ITGB4, KAZN, LBR, LCOR, LHFPL6, MACROH2A2,
MEF2C, MISP, MYBL2, NFIL3, NGRN, NIBAN1, NPRL2, NR2F6, NRIP1, NT5DC2, NTRK2, NUP133, P2RY14, P2RY2, PCM1, PIK3C2B, PIK3R4, PMPCA, PNLIPRP2, PPP2R3C, PPP2R5D, PRKACA, PRKACB, PRKAG2, PROS1,
RAB27A, RARB, RBCK1, RETREG2, RNPS1, RPN1, RTN2, SKIC8, SLC37A4, SMARCA4, SNCA, SRC, ST3GAL6, STAT5B, STX4, SUGCT, TGFBR2, THAP11, TIMM17B, TOR1A, TP53, TSEN2, TSR3, UFM1, USP22,
WIPI1, WNT6, ZDHHC6, ZNF589, ZNF862, ZSCAN18, ZSCAN2
